Gene list: CPC006 HEPG2 6H-gemcitabine-0.08
Species: Homo sapiens
Database: Enrichr library LINCS L1000 Chem Pert
Set type: genes differentially expressed after treatment with a drug or compound
Resource: https://clue.io/

Up-regulated or higher (27):
APOE, ARFGEF1, BNC2, CD207, CD4, CDK18, CIRBP, DHRS9, DUSP7, EPB41L1, FBLN2, FBXO21, HTR5A, HYMAI, IER3IP1, NPEPL1, NPHP4, NRG1, OGT, PDE4A, PLSCR2, PRX, REEP4, RREB1, SLC29A1,
SLC38A7, SRPK3

Down-regulated or lower (24):
- ADCY2 (adenylate cyclase 2)
- ADRB3 (adrenoceptor beta 3)
- APEH (acylaminoacyl-peptide hydrolase)
- ATP6V0E1 (ATPase H+ transporting V0 subunit e1)
- ATXN7L1 (ataxin 7 like 1)
- BCAT2 (branched chain amino acid transaminase 2)
- CCL18 (C-C motif chemokine ligand 18)
- CRHR1 (corticotropin releasing hormone receptor 1)
- DAXX (death domain associated protein)
- DENR (density regulated re-initiation and release factor)
- DHRS2 (dehydrogenase/reductase 2)
- ENOPH1 (enolase-phosphatase 1)
- FTSJ1 (FtsJ RNA 2'-O-methyltransferase 1)
- GCAT (glycine C-acetyltransferase)
- GUCY1B1 (guanylate cyclase 1 soluble subunit beta 1)
- GZMA (granzyme A)
- MAP1LC3B (microtubule associated protein 1 light chain 3 beta)
- MYL9 (myosin light chain 9)
- NPEPL1 (aminopeptidase like 1)
- OXA1L (OXA1L mitochondrial inner membrane insertase)
- PTPN21 (protein tyrosine phosphatase non-receptor type 21)
- RFC2 (replication factor C subunit 2)
- SGF29 (SAGA complex associated factor 29)
- SLC25A13 (solute carrier family 25 member 13)
